Gene list: tetrahydroalstonine-2748
Species: Homo sapiens
Database: Harmonizome dataset CMAP Signatures of Differentially Expressed Genes for Small Molecules
Set type: small molecule perturbation
Association: gene-small molecule associations by differential expression of gene following small molecule perturbation
Measurement: gene expression by microarray

Increased expression (96):
APBA2 ARTN ATP6V0A2 BTBD8 BUB1 C1orf56 CACNA1D CASP2 CCDC71 CD34 CDC42EP1 CDH6 COL1A1 COL5A1 CTNS CYP1A1 CYP1B1 CYRIB DDIT4 DLX2 DNM1 DOK2 EDNRB ETAA1 ETV7
GIT1 GLS GMPR GRPR GSN HDAC5 HECW1 HLA-DQB1 HOMER3 IFI6 IGHM IL1B INHBE ITGA2B ITPR2 JADE2 KCTD17 LCOR LMCD1 LRRC14 MAP4 MEGF6 MLANA MMP11 MYL10
MYL4 NLRX1 OR7E156P OTUD4 PALM PGBD5 PLEKHF1 PPFIA3 PPP1R9A PVT1 RECK RHBG RND1 RPS6KA2 SAG SH3BP2 SIT1 SLC1A4 SLC24A3 SLC25A44 SLPI SNW1 SNX13 SPOCK3 STC1
STON1 TEX15 TNFRSF11A UBE3A USB1 VAMP1 VAMP2 VDR VIPR2 VPS37A WNT16 YIPF2 ZCCHC14 ZCCHC24 ZDHHC14 ZER1 ZNF134 ZNF37BP ZNF446 ZNF639 ZNF747

Decreased expression (97):
ABHD18 ACTL8 ADM AEN AHDC1 ALPK1 ARRB1 CCNO CHKB CHPF CLSPN CNR2 COQ6 CRY2 CYP20A1 DFFB DNAL4 DRC9 EEF2KMT EMSY ENTPD7 EPB41L5 EPHA2 EPHX2 ERCC4
ERN2 ERO1A FBRS FGGY FKBP5 GABRB2 GINS4 GLS2 GNE GNG7 GTF2H3 H1-3 HAUS2 HIRA HMOX1 HPS6 IFNAR1 IL22 INKA2 ITGA5 ITPKB KCNF1 KIAA0894 LSM14B LYPD1
LYRM9 MAGI1 MAMLD1 MT1H NCALD NEAT1 NIPAL2 NPFFR1 NRGN ONECUT2 PACS1 PARP16 PCDHA6 PLCB3 PLEKHA6 PLEKHB1 PLEKHO2 POLR3D RALGPS2 RASSF8 ROM1 RPUSD2 SCAI SGTA SLC35C1
SMAD7 SPRYD7 ST6GALNAC2 SUZ12P1 TAF5L TCTA TMEM121 TNFSF13 TNKS2 TRAF2 TRAPPC14 TRIM25 TRPV1 UBQLN4 UNC119 VASH2 VCPIP1 VEZT XRCC2 ZKSCAN3 ZNF652 ZNF862
